Gene list: GSE157049,GSE157051 6 V 4 METFORMIN MOUSE
Species: Mus musculus
Database: Enrichr library RummaGEO DrugPerturbations 2025
Study: GSE157049, GSE157051
Set type: genes differentially expressed after treatment with a drug or compound
Resource: https://rummageo.com/

Up-regulated or higher (327):
Abcb10, Abce1, Adra1b, Angel2, Ank2, Aox1, Ap3s2, Arap1, Arglu1, Atic, Atp2b2, Avpi1, B3galt2, B3galt6, Bbs7, Bcl7c, Bcs1l, Bin1, Bloc1s5, Borcs5, Brd2, Brd4, Btbd10, Bud23, C1galt1,
Caml, Cant1, Ccdc167, Ccdc51, Ccdc57, Ccdc61, Ccdc66, Cct3, Cct6a, Cdc25a, Cdc34, Celsr1, Cep76, Cep78, Chmp7, Chordc1, Cldn1, Cldn3, Coa3, Col27a1, Col5a3, Commd2, Cox20, Ctbp1, Cxxc1,
Cyb561d2, Dbnl, Dele1, Depdc7, Dhx33, Dis3l, Dlk1, Dlk2, Dna2, Dnaaf9, Dnajb2, Dnajc2, Dph6, Dpp3, Drc12, Dsg2, Dus3l, Dusp12, E2f2, E2f6, Ecsit, Eif4g2, Elac2, Elf3, Esr1,
Exog, Exosc2, Fam135b, Fam50b, Farsa, Fastkd2, Fbxo17, Fbxo22, Fgfbp1, Flywch1, G6pc2, Gca, Gdap1l1, Gemin6, Gga1, Ggact, Gins3, Gon4l, Gorab, Gpatch4, Gpn1, Grid2ip, Grwd1, Gtf2f1, Gtf3c5,
H2ax, Habp4, Haus5, Hdac1, Hdac2, Hdhd3, Hepacam, Hes6, Hexd, Hgh1, Hmgxb4, Hoxc6, Ihh, Inhba, Inhbc, Inip, Ints14, Ints2, Ipo11, Isy1, Itpk1, Jpt1, Kctd9, Kdm1b, Kpna3,
Kti12, Lasp1, Lmnb2, Lrrc14b, Lrrc57, Lsm12, Mak16, Map3k4, Mapk1ip1l, Mblac2, Med19, Mesd, Mfsd8, Mid1ip1, Mlec, Mlxipl, Mmp15, Mocos, Mrpl10, Mrpl22, Mrpl36, Mrpl57, Mrps22, Mrto4, Msto1,
Mta2, Mtap, Mtfmt, Mtg1, Mtrf1, Mtrfr, Naa15, Naa16, Nacc1, Nae1, Ncoa5, Nek4, Nhlrc1, Nif3l1, Nip7, Nle1, Nlk, Nmral1, Noc3l, Nol11, Nol12, Nop56, Nr1h3, Nr2f6, Nr3c2,
Nudcd1, Nudcd2, Nup35, Nup54, Ociad2, Opa3, Osgin1, Ovca2, Ovol3, Pacsin2, Pak4, Paqr9, Pcbp1, Pdcd2, Pde9a, Pdgfa, Pdilt, Pgam5, Pgp, Phldb2, Pick1, Pigh, Pigs, Pknox1, Plch2,
Pms1, Pofut1, Polh, Polr1e, Polr2i, Polr3e, Pomgnt1, Popdc3, Ppid, Ppm1f, Pqbp1, Prdm10, Prkaca, Prmt7, Prpf19, Prpsap2, Psmc2, Psmd11, Psmd5, Psmg2, Pwp1, Pwp2, Pxylp1, Rangrf, Rassf6,
Rbl1, Rcc2, Rexo2, Rfc3, Rflna, Rint1, Rmp24, Rnf114, Rnpep, Rorc, Rufy1, Ruvbl2, Rxrg, Samd5, Sdr9c7, Septin9, Setd4, Sf3a3, Sgf29, Sgsm1, Shfl, Slc25a37, Slc30a10, Slc33a1, Slc39a10,
Slc51a, Slc6a13, Smim11, Smurf1, Smyd5, Snapc2, Sox13, Spon2, Spsb3, Srrt, Srsf1, Srsf9, Ssna1, St6galnac5, St7l, Stap1, Sugp2, Suv39h2, Taf6, Taf6l, Tank, Tardbp, Tatdn1, Tbc1d7, Tex51,
Tfdp1, Tfg, Thg1l, Thtpa, Tjp3, Tkfc, Tmem167, Tmem168, Tmem212, Tmpo, Tmprss5, Tpst1, Traf3, Trappc13, Trim68, Trip10, Trir, Trmt11, Trmt112, Tsen15, Tsfm, Tsr1, Ttc7, Ttc9c, Ttf2,
Tti1, Ttl, Tuba1b, Tubb4a, Tubg1, Txlna, Ube2l3, Ubqln1, Usp39, Utp20, Utp4, Vdac3, Vps45, Vwce, Wdr74, Wrap73, Xpo7, YAE1, Yars1, Yars2, Zbtb24, Zcchc17, Zfp335, Zfp414, Zfpm1,
Zfyve19, Znhit6

Down-regulated or lower (206):
Aamp, Abcd4, Abcg5, Abcg8, Adam11, Adgrf5, Agtrap, Aifm1, Aldh1l1, Aldh4a1, Aldh6a1, Ankrd16, Ankrd44, Appl2, Por, Arhgef12, Asl, Atf6, Atosa, Atp6v0d1, Atp6v1a, Atp6v1b2, Babam2, Bag4, Baiap2l1,
Baz2b, Bmf, Calhm4, Cast, Cd99l2, Cdc40, Cdip1, Cenpf, Cerkl, Chd7, Chsy1, Cilp, Cisd1, Clcn7, Clmn, Cln6, Cnga1, Cntnap2, Cobll1, Col14a1, Colec11, Coq10a, Cox4i1, Crebrf, Crtc2,
Csrp3, Ctns, Ctsb, Dbn1, Dcaf6, Dpyd, Dsc2, Ecm1, Ephb2, Fam76b, Fbxo10, Fbxo31, Fhl1, Fkbp5, Flnb, Fmo4, Galns, Galnt2, Gatd3a, Gde1, Gna13, Got1, Gpbp1l1, Gpcpd1, Gpr27,
Gpt2, Gpx6, Grn, Grpel2, Hip1, Hipk1, Hivep2, Hmcn1, Hps4, Hspa2, Il6ra, Inpp4a, Inpp5k, Ipmk, Iqgap2, Itga4, Itgb3, Bri3, Ivns1abp, Jmy, Kcnab2, Kctd10, Kel, Klhl24, L3mbtl4,
Lmbr1l, Lpcat3, Lpin1, Lrp6, Map3k6, Mapk3, Marchf6, Mat1a, Mbnl2, Mindy2, Mnt, Morn1, Mxd3, Myo1h, N4bp2l1, Naaladl2, Ncor1, Nnmt, Notch4, Npc2, Nucks1, Nutf2, Oga, Orai2, Osbpl1a,
Osbpl7, P2ry2, Pak1ip1, Pank1, Pard3b, Pcbp4, Pcdh20, Pcnt, Pear1, Pebp1, Pebp4, Pfkfb2, Pheta2, Pi4ka, Piezo2, Plin3, Pnpla2, Prkg1, Prodh, Prr3, Psma1, Ptprj, Pttg1ip, Rab9, Rad54l2,
Rb1cc1, Rdh16, Rictor, Rimkla, Rnf167, Rrp1, Sds, Scml2, Sdr42e1, Sema4b, Sgcb, Shld1, Sirt2, Slc19a2, Slc25a51, Slc38a3, Slc38a4, Slc60a1, Slc7a2, Slc8b1, Smoc1, Snx10, Sorbs3, Spag9, Sptbn1,
Srrm2, Ston1, Stx12, Suclg2, Suox, Susd6, Syce2, Syngr2, Syt5, Tbc1d17, Tbc1d20, Tbc1d8, Tcn2, Tfdp2, Timp3, Tlcd1, Tlcd5, Tmem140, Tmem8b, Tnks, Tollip, Tpp1, Trip12, Trpc4, Trpc4ap,
Tspan12, Upp2, Wbp1l, Wbp2, Zc3h12a, Zfp740
